TNFRSF12A
Homo sapiens, Harmonizome dataset LINCS L1000 CMAP CRISPR Knockout Consensus Signatures

tumor necrosis factor receptor superfamily, member 12A.  (NCBI Entrez Gene Database, 51330)

Link: https://ncbi.nlm.nih.gov/gene/51330
Set type: gene perturbation
Association: gene-gene associations by differential expression of gene A following perturbation of gene B
Measurement: gene expression by L1000 assay

Increased expression (250):
GPM6B KRT14 GJA1 KRT5 ID4 RBM34 S100A2 CA2 FSTL1 CXCL14 FN1 KRT17 FABP5 PGAM1 LTF ANXA1 SERPINB5 RGS1 TSPAN13 CAV1 H2AC6 SNAI2 GGH CEACAM1 TMEM47
CXCL10 SCRG1 COL6A3 UBE2G2 FABP7 CD52 EMP1 XIC SLPI CPM NRN1 HTRA1 SPINK2 TRIM29 TXN CXCL9 SELENOP FRZB COL6A1 ADM BEX1 UAP1 CXCL13 CDO1 REEP5
DDX21 SPARCL1 S100B PJA2 MMP9 POSTN SKP1 HOXB7 PCLAF GLTP PSMD10 ADK BTG3 HPRT1 CD69 COL1A2 RPA3 CRYAB LYPLA1 CSRP2 COL6A2 CRK RPL26L1 RHOBTB3 PTPRZ1
TPBG SLC2A3 ID3 FGFR3 S100P PHLDA1 DUSP11 GLIPR1 KRT16 STK10 HLTF CD34 TMEM50B SH3BGRL3 ZDHHC6 CRIP1 COL3A1 SKAP2 SAT1 FKBP11 ITGA6 GZMA CD14 HOPX ADGRG2
CTSV LIMA1 CD59 ATP8B1 SPRR1B ENPP1 STOM RIDA CAVIN1 ADIRF GSTO1 DSG3 C1QA AK4 FGFBP1 F2RL1 IVNS1ABP DSP CLC CKS2 NDUFB6 MET PLP1 CLDND1 SLC26A2
TEX30 MXRA7 A2M AKAP7 EZR CDC20 IL6ST LPAR1 F2R PPID PITX3 ADD3 KLF6 TBP SAMSN1 BEX4 OSTF1 CCNA2 SLC25A46 LYRM2 YIPF5 GPR171 PTGER4 CLCA4 HSP90AA1
RCN2 BAMBI HOXB2 NDFIP1 S100A7 TRAM1 LSP1 RDX KDSR ITM2A CP GBP1 SDC2 BGN AUTS2 EBNA1BP2 ID2 MGP SCD ETS1 MSN CDCA4 LYZ POLR2D PI3
SERINC1 MOCS2 ALDOA DCPH1 CRLF3 PEX3 ABCA8 NAE1 H1-2 NPM1 CYTIP TPM4 CCNC ARHGDIB ATP1B3 LHFPL6 LAX1 TYMS WSB1 CAV2 CBR3 CDH1 CD3D CBFB MFGE8
KPNA2 YWHAE MYCBP CASP1 TDP2 IL13RA2 IFI44L ANXA2P2 COMMD10 CXCL11 PDZK1 S100A8 COL1A1 DNAJB9 SPP1 GUSBP3 BBX PERP CRYZ SERPINE2 HSPA13 NCK1 CTSW MIR22HG RMND1
LUM COX7A2 SLIRP KRT10 KRT6B CD9 MRPL13 RAB8B PNO1 MCUR1 CCDC90B CYTL1 PDIA3 GATM ATG5 SCGB2A2 BHMT2 GABRP TMEM45A IFI44 NID2 RPL39L PMP2 PAK1IP1 IL2RG

Decreased expression (250):
TFF3, GAPDH, E2F2, DES, CD55, SPOCK1, KDM5D, TFF1, AKR7A2, RAMP1, MKNK2, MLPH, HSPA1A, IRS2, TGM2, GALNT7, KLK11, CNOT4, PLN, EIF1AY, WT1, ADO, COQ8A, TESC, SCGB1A1,
ZBTB18, MEIS1, SELENBP1, AKAP8L, DEFA5, CEMIP, ZBTB16, PRSS8, USP7, BAD, RPS4Y1, TACC2, MSLN, NUPR1, REG3A, STC1, KCNS3, SFTPA2, SYNGR2, SNCA, CNN1, IGFBP2, SLC12A2, PFKM, TNNT1,
SYNGR3, BIK, CD1E, PCP4, EEF1A2, ADAP1, PRKCA, PAEP, ALDH1A1, GATA6, UCP2, FABP6, REPIN1, PLPP2, AMDHD2, YBX3, FRY, HDLBP, SFTPB, LMOD1, REG1A, GYPC, OSR2, SLC25A14, TCIM,
BTG2, LGR5, CYP1B1, TGFA, EPN2, ROBO1, SLC19A2, SLC24A3, GREB1, CALB1, FYCO1, ERBB4, ASCL1, HDAC4, MAMLD1, CDC34, ROGDI, CD1B, PDGFC, KCTD3, LYN, OXTR, NBL1, SLC7A11, TSPAN8,
STK38L, BPIFA1, CHRNA3, CXCL5, NBEA, TCN1, PKN1, TM7SF2, EMX2, RNF43, CCL20, ALCAM, GDF15, ZFPM2, DHCR24, TNNC1, DRAM1, TNNC2, KRT18, MYBPC2, NUDT4, NIBAN1, GULP1, NFE2L3, CERS6,
COL9A2, WFDC2, NLGN4X, MAP3K5, HOMER3, TLR7, GCHFR, HP, KIAA0930, NQO1, CLGN, DEPTOR, SPINT1, EPS8, IRX5, PGC, FILIP1L, CSGALNACT1, ARG2, HPCAL1, FIS1, ATP1A1, CDIPT, NKX2-1, AACS,
CCDC28B, GREM1, COL4A5, VGLL4, ACSL1, CDC25B, DDX3Y, ME3, ADAMTS1, HLA-DQA1, PTP4A3, KBTBD11, MTMR1, INPP5A, CSF3R, DEFA6, BCAT2, RBM38, C3orf52, VPS51, AMMECR1, PLCB1, ST14, TMC5, CST3,
COCH, DOCK4, ME1, BAG3, TRIM24, CACNB3, MAP4K3, NUAK1, MVP, RTN3, ARFGAP2, LINC00623, TBL1X, PDE10A, TRPM4, ATP2A1, CREB3L1, TPCN1, CA10, RAI2, CCDC22, CD46, MSRB1, MYH2, FAM13A,
PPP1R7, PDGFRL, PHACTR1, PRUNE2, PPP1R15A, NOX4, TEAD4, FAXDC2, MRPS2, MYB, HIVEP2, PTK2, GPD1L, SMPX, EMP2, TSPYL5, AZGP1, FOXA1, TMEM132A, ARHGAP6, IKBKE, PLXNA1, RAB17, EPHB2, NXF3,
CTSH, GSE1, SLC44A4, UBXN6, CD4, SLC7A8, PATZ1, ALDH3A2, SYT1, NUP85, WDR13, SULF1, MICAL2, MAOA, IQSEC1, DGKD, RRAS2, DNAJC11, UQCR10, PDZK1IP1, ORC1, PMEPA1, SNTB1, MYT1, BAZ2B
